Set: DLX5_KO_GSE22381_5_mouse_ear (otic vesicle)
Species: Mus musculus (genes given as human orthologs)
Database: Harmonizome dataset GEO Signatures of Differentially Expressed Genes for Gene Perturbations
Study: GSE22381
Link: http://www.ncbi.nlm.nih.gov/geo/query/acc.cgi?acc=GSE22381
Set type: gene perturbation
Association: gene-gene associations by differential expression of gene A following perturbation of gene B
Measurement: gene expression by microarray

Increased expression (211):
ARFGEF3, EVA1A, FKBP4, ARRB1, SLCO1B3, PCNX1, SPAG5, TJP3, SLAMF6, BHLHE22, SLC35E3, KLF10, CYP11B2, SLMAP, CCM2, KIF11, HEPH, NCF4, DCTN1, AGTR2, CEP290, HR, LYPD3, POMT1, ST8SIA6,
PPARA, APC, PPFIBP2, ZNF879, S100A13, MRGPRG, CPM, TMEM38A, RCCD1, CNMD, ALDH3A1, ZNF665, STRC, IL38, SPON2, MOS, CHPF2, SIDT1, CRYM, PPP1R14A, CBLN1, ANKRD9, TMEM35A, AFF1, HBZ,
PGF, GATA1, TMC1, ZNF711, DRD2, VAT1L, HSPA2, MUS81, CACNB2, RAB24, DENND6B, SUMO2, RLF, ADAMTS15, ZNF605, NUMBL, REXO1, OTX1, BMP6, TYW1, NGRN, LHX1, GYPC, CPQ, RNPEP,
AMPH, PRSS22, HM13, IFT74, EMX2, SPINT2, MESD, DAXX, PADI2, CRLF1, SEMA3E, RCC1, GDPD3, EPPIN-WFDC6, PLPPR1, ZFHX4, MLXIPL, PRSS54, SLC18A2, FMOD, PABPC4L, CTSE, TPGS2, ARFGAP3, TP53I13,
KLHDC2, RPS17, PHYH, SYNPO, NKX6-1, CCR9, PIK3CG, SRM, TLR5, UBASH3A, VWF, RLBP1, CD83, NINL, HSD11B2, CKB, CLRN1, CDK12, ZNF208, SLC18B1, SOS2, MCFD2, CLDN1, FAM234B, CALML4,
ABCA8, CYP21A2, TSLP, NDUFV2, MRPS26, ALDH1A3, UQCRFS1, DLX5, AADAT, GJB2, TC2N, ALAS2, PDRG1, WAS, ARPC5L, LRRC14, FAM107A, WFIKKN1, ASNS, METTL15, B3GALNT1, JAKMIP3, GFI1B, SLC30A10, CHCHD4,
TMEM151B, ABCG4, CAPRIN1, SHISA2, NECTIN1, CPNE6, MED6, DUSP26, SORCS2, TAF6L, ANKH, SLC10A2, FOXN1, CLDN22, PLIN2, SLC27A2, HOOK1, ZBTB41, TMEM87A, TMEM176A, PPP1R13B, SDK1, TMEM176B, HAUS8, ENTREP1,
POU4F1, EIF4G3, BRIP1, CIMAP1B, TNFSF4, MEGF10, DYNC2H1, PTX3, MRPL44, ASPH, KEL, ORMDL3, TRIM65, HEMGN, DLEU7, RGS12, FBXL5, MALSU1, OSGEPL1, PPP1R3D, PCDH1, OFD1, RNPEPL1, SH3GL3, STAC2,
COX6A1, POU3F3, EYA2, SLC4A1, NEUROD1, CYP27A1, SRSF6, RAB8A, BPNT2, DTWD2, QSOX1

Decreased expression (259):
ZIC1, OPRK1, GAP43, BAMBI, TRIM5, TIRAP, SAA1, ATP1A2, FAM3C, PABPN1, TLE1, VWC2, PPM1J, SARS2, NUAK1, STK38L, DCT, MYZAP, MAFG, SLC25A32, THBS1, CYBRD1, FOS, POLR3B, COL11A1,
MSX2, STXBP3, VCAN, ANXA3, LUM, CLDN8, PES1, EXD2, TXNDC16, ASAH1, CIB1, LHFPL6, NMUR1, CEACAM1, PERP, PMP22, GRIK2, CMPK1, JPH3, IFITM3, PRICKLE1, KLHL25, DUSP8, CNOT2, RPA3,
ZNF775, SLC2A3, ADGB, MSX1, MTG1, GOLIM4, PPIP5K1, ATP13A1, VIT, APCDD1, PRDM1, KCTD12, CEP43, SHF, CLEC12B, AP1S2, CCL20, GFER, NAP1L1, LPIN3, GPX2, CNGB3, CCN2, CPNE8, N4BP1,
KHDRBS1, IL18, PTH1R, SLC44A3, UBA5, MARCHF8, LRATD1, TENT5A, FRRS1, ITGBL1, TGFB2, SMPD1, EFEMP1, SP8, DMKN, AGL, TMEM198, STK39, PRMT5, EPHB4, SF3B1, HAO1, OGA, VNN1, GUCY2D,
FXYD3, CCBE1, PLA2G4F, PAQR6, NOP2, USP18, DKK2, STARD8, KIF26B, MAN2C1, TMEM177, OAS1, POLQ, FEM1A, LAMB3, MRPS12, MGLL, SLC36A4, TEAD2, AFG2B, MRPL49, LARP7, NEK5, RGS2, ANKS1B,
BDH1, SF3B4, POF1B, CRYGA, SNX7, BMP4, MID1IP1, PON3, ACKR2, UBAC2, SVOPL, FOSL2, PLSCR4, ADGRF1, SCFD1, KLHL40, TULP2, GOLGA7B, ALPK2, PDLIM2, MYH9, DIDO1, EPC2, MAOB, RASL11B,
ENPP1, COG2, PCOLCE, NIPAL4, HNF4G, MMRN1, DKK1, GDF10, MAGED1, PTN, ELL, KCNC2, MUC15, SORCS1, ARF1, MED31, FST, RNF146, ELF1, MRPL41, COL5A3, PROZ, COL14A1, RNF39, ZCCHC7,
JPH2, SOX8, TTR, CHL1, LDOC1, UBE2Z, CNTNAP4, ZNF444, SOX2, RNF217, NALCN, CPA6, ITGA6, KCNA5, ADGRA2, CYP46A1, CDA, TM4SF1, CHD9, LSAMP, MYOT, CCDC137, HAPLN1, TAGLN, MLANA,
SLC38A3, CA4, P2RX1, LYPD6, GSK3A, GAS1, MAPK10, LYPD6B, CD38, HSD17B4, IRF6, PAG1, NECAP1, TH, NR1I3, ATP10A, FAM167B, DNASE1L1, HS2ST1, LRRTM1, PRSS56, OLFM2, SLC30A4, SPINT4, POU2F1,
SGK1, NPTX2, SLC35D1, KDELR3, ELAVL3, CHI3L1, MAN1A1, LMO4, SSTR1, CNR1, ALKBH3, SCRIB, COL11A2, RAB33B, OTP, ALOX15B, PLAC8, PTHLH, GCKR, DIAPH3, PPP1R13L, COL4A5, NRP2, LRRC39, RPRM,
IGHMBP2, DPP4, HIPK3, MANBA, FAIM2, ACSM3, CACNA2D3, PKNOX2, PRR5L
